Organism: Mus musculus (genes given as human orthologs)
Source: ChEA3 benchmark signatures
Content: genes that go up after a single transcription factor is knocked out, knocked down or overexpressed (GEO study)

Genes (124):
- ABO (ABO, alpha 1-3-N-acetylgalactosaminyltransferase and alpha 1-3-galactosyltransferase)
- ADCY4 (adenylate cyclase 4)
- ADCY8 (adenylate cyclase 8)
- ADGRL2 (adhesion G protein-coupled receptor L2)
- AGR2 (anterior gradient 2, protein disulphide isomerase family member)
- ANGPT1 (angiopoietin 1)
- ANXA3 (annexin A3)
- AP5B1 (adaptor related protein complex 5 subunit beta 1)
- AQP12A (aquaporin 12A)
- ARHGEF12 (Rho guanine nucleotide exchange factor 12)
- ASPRV1 (aspartic peptidase retroviral like 1)
- BARHL2 (BarH like homeobox 2)
- BDKRB2 (bradykinin receptor B2)
- BTG4 (BTG anti-proliferation factor 4)
- CADM3 (cell adhesion molecule 3)
- CCDC158 (coiled-coil domain containing 158)
- CD48 (CD48 molecule)
- CFAP45 (cilia and flagella associated protein 45)
- CLDN14 (claudin 14)
- CLDN17 (claudin 17)
- CLDN2 (claudin 2)
- COX6A2 (cytochrome c oxidase subunit 6A2)
- CPXM1 (carboxypeptidase X, M14 family member 1)
- CXCR3 (C-X-C motif chemokine receptor 3)
- CYTH4 (cytohesin 4)
- DMRT1 (doublesex and mab-3 related transcription factor 1)
- DMRTC2 (DMRT like family C2)
- DNAAF6 (dynein axonemal assembly factor 6)
- DNTT (DNA nucleotidylexotransferase)
- DOK1 (docking protein 1)
- EDN2 (endothelin 2)
- ERMP1 (endoplasmic reticulum metallopeptidase 1)
- FABP3 (fatty acid binding protein 3)
- FBXL22 (F-box and leucine rich repeat protein 22)
- FMO5 (flavin containing dimethylaniline monoxygenase 5)
- FOLR2 (folate receptor beta)
- FRMD5 (FERM domain containing 5)
- FSIP2 (fibrous sheath interacting protein 2)
- FZD7 (frizzled class receptor 7)
- GABRR2 (gamma-aminobutyric acid type A receptor subunit rho2)
- GALR1 (galanin receptor 1)
- GFRAL (GDNF family receptor alpha like)
- GHDC (GH3 domain containing)
- GIP (gastric inhibitory polypeptide)
- GLTPD2 (glycolipid transfer protein domain containing 2)
- GPIHBP1 (glycosylphosphatidylinositol anchored high density lipoprotein binding protein 1)
- GPR132 (G protein-coupled receptor 132)
- GPR55 (G protein-coupled receptor 55)
- GPX2 (glutathione peroxidase 2)
- GPX6 (glutathione peroxidase 6)
- IFNB1 (interferon beta 1)
- IFNL3 (interferon lambda 3)
- IGSF5 (immunoglobulin superfamily member 5)
- KCNJ14 (potassium inwardly rectifying channel subfamily J member 14)
- KCTD7 (potassium channel tetramerization domain containing 7)
- KRTAP1-4 (keratin associated protein 1-4)
- KRTAP5-2 (keratin associated protein 5-2)
- LAPTM4B (lysosomal protein transmembrane 4 beta)
- LCE3A (late cornified envelope 3A)
- LCE6A (late cornified envelope 6A)
- LONRF2 (LON peptidase N-terminal domain and ring finger 2)
- MAG (myelin associated glycoprotein)
- MIR185 (microRNA 185)
- MIR218-2 (microRNA 218-2)
- MIR31 (microRNA 31)
- MIR423 (microRNA 423)
- MIR543 (microRNA 543)
- MYH4 (myosin heavy chain 4)
- NAALADL2 (N-acetylated alpha-linked acidic dipeptidase like 2)
- NES (nestin)
- NHSL1 (NHS like 1)
- NQO1 (NAD(P)H quinone dehydrogenase 1)
- OCIAD2 (OCIA domain containing 2)
- OPN3 (opsin 3)
- OPN4 (opsin 4)
- PABPC4L (poly(A) binding protein cytoplasmic 4 like)
- PDE3A (phosphodiesterase 3A)
- PDX1 (pancreatic and duodenal homeobox 1)
- PEX12 (peroxisomal biogenesis factor 12)
- PICK1 (protein interacting with PRKCA 1)
- PIM1 (Pim-1 proto-oncogene, serine/threonine kinase)
- PIPOX (pipecolic acid and sarcosine oxidase)
- PLEKHO2 (pleckstrin homology domain containing O2)
- PLLP (plasmolipin)
- PNMA1 (PNMA family member 1)
- POU2AF1 (POU class 2 homeobox associating factor 1)
- PPP3R2 (protein phosphatase 3 regulatory subunit B, beta)
- PRDM13 (PR/SET domain 13)
- PRELP (proline and arginine rich end leucine rich repeat protein)
- PRSS51 (serine protease 51)
- PXDC1 (PX domain containing 1)
- PYHIN1 (pyrin and HIN domain family member 1)
- RAB44 (RAB44, member RAS oncogene family)
- RAPGEFL1 (Rap guanine nucleotide exchange factor like 1)
- RDH16 (retinol dehydrogenase 16)
- RDH5 (retinol dehydrogenase 5)
- RETNLB (resistin like beta)
- RHD (Rh blood group D antigen)
- RNF212 (ring finger protein 212)
- RNF7 (ring finger protein 7)
- SATB1 (SATB homeobox 1)
- SDC4 (syndecan 4)
- SENP8 (SUMO peptidase family member, NEDD8 specific)
- SIX6 (SIX homeobox 6)
- SLC10A1 (solute carrier family 10 member 1)
- SLC29A1 (solute carrier family 29 member 1 (Augustine blood group))
- SLC2A6 (solute carrier family 2 member 6)
- SLC35D3 (solute carrier family 35 member D3)
- SNORD15B (small nucleolar RNA, C/D box 15B)
- SP110 (SP110 nuclear body protein)
- STAT5A (signal transducer and activator of transcription 5A)
- STON1 (stonin 1)
- SUOX (sulfite oxidase)
- TAAR5 (trace amine associated receptor 5)
- TEX35 (testis expressed 35)
- TMEM198 (transmembrane protein 198)
- TMEM72 (transmembrane protein 72)
- TOP1MT (DNA topoisomerase I mitochondrial)
- TRIM50 (tripartite motif containing 50)
- TRIM72 (tripartite motif containing 72)
- TRMT5 (tRNA methyltransferase 5)
- VNN1 (vanin 1)
- WFDC9 (WAP four-disulfide core domain 9)
- ZNRF4 (zinc and ring finger 4)

Experiment: SATB1 OE MOUSE GSE17490 CREEDSID GENE 2218 UP
